Silenced gene: NCAPG2
Species: Homo sapiens
Database: CM4AI KOLF21J CRISPRi Gene Perturbation Atlas, Harmonizome

Up-regulated genes (247):
ABCF2, ABLIM2, ACIN1, ACSBG2, ACTL8, ADGRE3, ADRA1B, AHI1, AKAP5, AKNAD1, ALLC, ALPG, ANKRD22, ANKRD53, ANKRD66, AOAH, ARHGEF5, ARID3C, ATOH8, ATP1A4, AVPR2, B4GALT6, BEND3, BRAP, BTNL8,
C11orf86, C11orf87, C1orf116, C1QTNF1, C20orf203, C20orf204, C5AR2, CALHM2, CAP1, CAPN14, CARD9, CC2D1A, CC2D2B, CD3D, CDCP2, CDHR4, CDKN2A, CEACAM8, CELF2, CEND1, CFAP52, CFC1, CGB7, CHADL, CHRND,
CHST5, CIMIP5, CLEC4D, COL20A1, COX7A1, CPLX2, CSF1R, CTSS, DMP1, DNAH10, DNAJC14, DYNLT4, EGFLAM, EGR3, EIF4E, ELAVL1, EME2, EMILIN1, EPOP, ETV5, EVI2A, F7, FABP12, FBXO15, FBXO44,
FCN3, FER1L6, FGF2, FGF5, FGF8, FRK, GALNT15, GALR3, GDPD4, GFER, GOLGA6B, GPD1, GPR4, GRXCR2, GSDMA, GTF2A1L, H4C2, HAUS3, HCST, HES4, HOOK3, HTR2B, ICAM2, IGSF22, IL17B,
IL5, IMPG2, INCA1, INHBE, IQCC, IRGM, ISX, ITGA8, ITGB1BP2, KANSL1, KCNV1, KIRREL2, KLB, KLHDC1, KLK4, KLRG2, KMT5C, KNG1, KRT72, LDHC, LGALS2, LIN7B, LOC112694756, LOC114841035, LORICRIN,
LOX, LOXHD1, LOXL4, LPIN3, LRRC32, LRRTM1, LTA, LY6G6F, LYNX1, MADCAM1, MAEL, MARCHF8, MCHR1, MEOX2, MR1, MROH5, MT1A, MUC20, MYO6, MYO7B, NEK9, NGF, NME5, NPSR1, NTM,
OAZ3, ONECUT3, OR1A1, OR51M1, OR52A5, OR52H1, P2RX3, P2RY11, PARP15, PARP3, PCDHB14, PCDHGA4, PGM5, PLPP3, POM121L2, PPEF2, PROK2, PRR36, PTRH2, REP15, RGL4, RIBC1, RNF227, ROCK1, RP1,
RPAP2, RTBDN, RXFP2, S100Z, SCAMP1, SCARA5, SCX, SDS, SEMA5A, SERPINB5, SERPINB8, SH2D7, SHISA7, SHLD3, SIAH3, SIGLEC15, SIX5, SLC22A1, SLC22A14, SLC22A16, SLC22A24, SLC22A4, SLC35G6, SLC6A2, SMARCA4,
SMKR1, SOX17, SOX18, SPAM1, SPDL1, SPDYE16, SPI1, STK10, SYNGR4, TANC1, TBX15, TEX101, TEX48, THPO, TIGD3, TLR3, TLR7, TMEM120A, TMEM144, TMEM231, TMEM59L, TMEM82, TNNC1, TPBGL, TRADD,
TTC29, TUG1, UBA7, UBQLNL, UBXN10, UNC93A, UPB1, UQCRC1, UROC1, USP50, VSTM5, WDR88, WDR93, WNT10B, XCR1, ZDHHC11B, ZNF354C, ZNF572, ZNF593OS, ZNF726, ZNF813, ZNF837
